# streptozocin DB00428 mouse GSE39752 sample 3065

Organism: Mus musculus
Source: Enrichr library Drug Perturbations from GEO
Set type: genes differentially expressed after treatment with a drug or compound
Resource: http://www.ncbi.nlm.nih.gov/geo/

Up-regulated or higher (359):
Aprt, Abtb2, Tlr13, Robo1, Clcf1, Aebp2, Sh3yl1, Tnfrsf10b, Mustn1, Irs2, Lhpp, Ccng1, Pde7b, Slc16a5, Ccnd1, Sult1a1, Plk2, Vldlr, Fcgr4, Cth, Slc41a2, Tgtp1, Gas7, Nt5e, Ifit2,
Cyp2g1, Cib3, Ndrg1, Cd300e, Ddx60, Steap3, Prlr, Mapkapk2, Slc39a4, Ppp1r3c, Adgb, Sgk1, Fam53b, Gadd45g, Defb1, Aaas, Chka, Ly6d, Zfp958, Trp53inp1, Pvt1, Frzb, Igf2, Tuba8, Slc17a4,
Mpzl1, Fam234b, Scgb1c1, Dglucy, Xaf1, Gstm3, Tm6sf2, Map3k20, Ppil6, Aen, Sprr1a, Sult2a2, Mx2, Golm1, Btg2, Pcsk5, Lrtm1, Pde7a, Acnat2, Nqo1, Ttpa, Pisd-ps3, Itpk1, Cyp2c37, Ypel2,
Cish, Znrf3, Cpm, Nnmt, Dqx1, Gbp7, Ly6a, Mt1, Ddc, Rspo3, Smpd3, Psrc1, Sorbs3, Aass, Pdgfc, Fgl1, BC029214, Hmox1, Lcn2, Cers6, Plxna2, Rtp4, Dusp14, Chi3l1, Phlda1,
Spp1, AI607873, Zfp385a, Nedd4l, Zfp36l1, Clec4n, Dtx4, Ly6e, Abcc4, Ahr, Slc1a4, Akr1b8, Sult1e1, Gbp4, Bax, Gpx3, Cryl1, Mbl2, Oat, Zyg11a, Sdc1, Ugp2, Gsta5, Lilrb4a, Endog,
Ethe1, Sult3a1, Lum, Cyp26a1, Aldh3b1, Apol9b, Prelid2, Atoh8, Ddias, Cyp2c39, Slc4a4, Zfp85, Meg3, Osgin1, Zfp626, Gbp3, Cyp4a10, Cyp2b9, Tubb6, Irf7, Igfbp2, H19, Ppl, Tm4sf4, Notch1,
Gvin-ps3, 1700048O20Rik, Anxa13, Amn1, Abhd2, Slc22a26, Nipal1, Npas2, Got1, Wsb1, Alpl, Mid1, Sult2a4, Ablim1, 1810010H24Rik, Rnd1, Serpinb1a, Cd72, Orm2, Ccl3, Cyp39a1, Ifi27l2a, Zbp1, Ddit4l, Cenpm,
Gss, Cbr1, Baiap2, Ctps2, Tmem43, Cyp2a22, Tmem62, Cyp17a1, Cbr3, Slc22a27, Septin11, Gsta1, Pnp, Rab30, Rasgef1b, Bmal1, Gch1, Etnppl, Herc6, Acmsd, Cyp4a14, Vcpkmt, Cyp4a32, Mmd2, Snora20,
Ephx1, Id1, Cyp3a44, Mmp12, Rhbg, Ajuba, Scd2, Aldh1b1, Cdh1, Aig1, Igfbp1, Sult2a3, Ctsc, Slc25a15, Dmxl2, Gdf15, Akr1d1, Pnp2, Agxt, Slc25a22, Il22ra1, Fads3, Slc41a3, Trim30d, Slc16a10,
Prrg4, Abcb1a, Trim12a, Trim24, Pls1, Cyp4a31, Mdm2, Qtman, Polk, Ear2, Csrp1, Myc, Dhrs9, Isyna1, Vtcn1, Cyp2b10, Htatip2, Dennd2b, Sik1, V165-D-J-C mu, Akr1b7, Pla2g7, Lpl, Gria3, BC089597,
Ube2u, Nt5c3b, Mtmr11, Lepr, Gvin1, Esr1, Phlda2, Itih5, Grk5, Fabp7, Ifit3, Fabp4, Crip2, Mad2l2, Tmprss2, Meiob, Oasl2, Usp18, Arhgef19, Fam81a, Retreg1, Eda2r, Cdkn1a, Gbp11, Phlda3,
9030619P08Rik, Hsd17b6, Slc13a3, Pde4b, Atp6v0d2, A1bg, Gem, Fmo3, Sptan1, Flvcr2, Eci3, Rhbdf2, Mogat2, Lzic, Gstt3, Sulf2, Plpp1, Rsad2, Gldc, Ppargc1a, Tfrc, Ifit1, Hexb, Mfge8, Ccn2,
Cimap1b, Vmn1r158, Slco1a4, Slc22a3, Exoc4, Orm3, Slc8b1, Lilrb4b, Cyp2b13, Sult1d1, Agtr1a, Samd9l, Slc51b, Slc50a1, Ehd4, Nrg1, Slc34a2, Irgm2, BC023105, Cd36, Krt23, Gbp6, Mybl1, Tifa, Xlr,
Ell3, Plk3, Acss3, Cenpq, Cplane1, Rhod, Gm11437, Mt2, Gbp2, Rdh18-ps, Idh2, Mir680-1, Srxn1, Arhgef37, Gm5150, Reep4, Slc6a8, Them5, Fmo2, Gsta4, Irgm1, Praf2, H3c15, Plac8, Arhgap10,
Adam23, Asap2, Clpx, Ly6c1, Fbxo44, Ntrk2, Saa2, Sesn2, Id3

Down-regulated or lower (241):
Tef Golm2 Kitl Bcl6 Susd4 Efna3 Slc22a30 Chrna4 Wfdc21 Cyp7b1 Hsph1 Myl1 Ppbp Keg1 Dio1 Lipg Mup21 Nrp2 Vegfb Ces3a Vnn1 Eeig1 Fabp2 Extl1 Glo1
Paqr7 Kap C6 G0s2 Sdr9c7 Trhde Unc13b Nmrk1 Serpine2 Olfml1 Cmah Spata22 Slc23a1 Ces3b Fitm1 Snord3b4 Sort1 Hsd3b5 Egfr Hsd3b4 Mup3 Osbpl3 Csrp3 Acaa1b Lrrc39
Aacs Perp Csad Sh3bgrl2 Adgrf1 Gpam Per3 2310007H11Rik Foxa3 Hsd17b12 Trp53inp2 Slco1a1 Rassf3 Zfp991 Pgrmc2 Pgm3 Cyp8b1 Pparg Cyp4a12a Vac14 Dbp Inmt Ginm1 Acly Mup6
Ppara Mgll Selenbp2 Nat8f5 Hao1 Pdilt Nrep Abcb10 Rps23rg1 Nsdhl Pnpla3 Elovl3 Pla2g6 Ppp2r5a Cd59b Rarres1 Paox Nox4 Mid1ip1 Meig1 Mtnr1a Herpud1 Hmgcr Per2 Ulk2
Ociad2 Slc25a30 Chrna2 Inhbe F11 Ppp1r3b Abca8a Klk1 Tlr5 Mcm10 Rgs16 Adh6-ps1 Gm16551 Ciart Prok1 Scp2 Pltp Gramd2b 1810055G02Rik Sc5d Thrsp Pdzk1ip1 Themis Tlcd2 Erbb4
Cyp2d13 Obp2a Dpy19l3 Ermp1 Pfkfb1 Gm4956 Arsa Proca1 Elovl2 Me1 Hsd3b2 Sucnr1 Gadd45a Moxd1 Hgfac Elovl6 Pcsk9 Aqp8 Mogat1 Gnai1 Nat8 Tmx4 Klk1b4 Fasn Slc10a2
Tsku Sel1l3 Serpinb8 Ar Rnf186 Il1rap Mtss1 Mfhas1 Klf10 Gabrb3 Slc9a6 Bhlhe40 Fabp5 Hes6 Gck LOC100045026 Dpp7 Ssh2 Hycc2 Cyp2u1 Lpin1 Xkr9 Serpina12 Ces1e Tlcd1
Serpina4-ps1 Homer2 Ak2 Blmh Rhobtb1 Nxpe2 Ltbp4 Pik3r1 Alas2 Angptl8 Ces4a Nudt7 C8a Nat8f6 Pfkfb3 Cidec Carmil1 Paqr9 Gpd2 Dipk2a Nat8f7 Tppp Cyp2d9 Fras1 Rassf6
Insig1 Ebpl Pex11a Spc25 Usp2 Wee1 Stard4 Zfand4 Slc15a5 Srebf1 Ttc23 Slc17a8 Arrdc3 Naaladl2 Mme E2f8 Cyp2d37-ps Acacb Zfp992 Elovl5 Ttc39c Cabyr Anks4b Fabp1 Arhgef9
Sult2a8 Acaca Snrk Inhbc Acss2 Scd1 Cyp4a12b Prxl2a Tmem254 Aox3 Rdh11 Serpina11 Pklr Olig1 Ces1d Ca3

Study: GSE39752
